Organism: Homo sapiens
Source: Harmonizome dataset Tahoe Therapeutics Tahoe 100M Perturbation Atlas
Set type: drug perturbation
Association: gene-drug perturbation associations by differential expression of gene following drug perturbation
Measurement: gene expression by RNA-seq

Increased expression (100):
- LAMB3 (laminin subunit beta 3)
- IGFBP3 (insulin like growth factor binding protein 3)
- MAP4K4 (mitogen-activated protein kinase kinase kinase kinase 4)
- DHRS9 (dehydrogenase/reductase 9)
- SACK1A (scaffolding CK1 anchoring protein A)
- KLK10 (kallikrein related peptidase 10)
- EGFR (epidermal growth factor receptor)
- TXNRD1 (thioredoxin reductase 1)
- F3 (coagulation factor III, tissue factor)
- MPRIP (myosin phosphatase Rho interacting protein)
- THSD4 (thrombospondin type 1 domain containing 4)
- PMM2 (phosphomannomutase 2)
- EXT1 (exostosin glycosyltransferase 1)
- RABGEF1 (RAB guanine nucleotide exchange factor 1)
- MXD1 (MAX dimerization protein 1)
- LAMA4 (laminin subunit alpha 4)
- CALM2 (calmodulin 2)
- LMO7 (LIM domain 7)
- FERMT1 (FERM domain containing kindlin 1)
- BMP6 (bone morphogenetic protein 6)
- LAMC2 (laminin subunit gamma 2)
- CAP1 (cyclase associated actin cytoskeleton regulatory protein 1)
- ABTB3 (ankyrin repeat and BTB domain containing 3)
- HMGA2 (high mobility group AT-hook 2)
- GFPT1 (glutamine--fructose-6-phosphate transaminase 1)
- SRRM2 (serine/arginine repetitive matrix 2)
- TRRAP (transformation/transcription domain associated protein)
- PPARD (peroxisome proliferator activated receptor delta)
- CD55 (CD55 molecule (Cromer blood group))
- MSN (moesin)
- SLC35F3 (solute carrier family 35 member F3)
- PDXDC1 (pyridoxal dependent decarboxylase domain containing 1)
- HDLBP (high density lipoprotein binding protein)
- INPP4B (inositol polyphosphate-4-phosphatase type II B)
- GREB1L (GREB1 like retinoic acid receptor coactivator)
- ITPRID2 (ITPR interacting domain containing 2)
- CLMP (CXADR like cell adhesion molecule)
- DOCK5 (dedicator of cytokinesis 5)
- GULP1 (GULP PTB domain containing engulfment adaptor 1)
- ACTN4 (actinin alpha 4)
- ZSWIM6 (zinc finger SWIM-type containing 6)
- BMAL2 (basic helix-loop-helix ARNT like 2)
- PITPNC1 (phosphatidylinositol transfer protein cytoplasmic 1)
- RASAL2 (RAS protein activator like 2)
- HERC4 (HECT and RLD domain containing E3 ubiquitin protein ligase 4)
- TXNIP (thioredoxin interacting protein)
- RRBP1 (ribosome binding protein 1)
- GBE1 (1,4-alpha-glucan branching enzyme 1)
- HSPA9 (heat shock protein family A (Hsp70) member 9)
- ZHX2 (zinc fingers and homeoboxes 2)
- MAML2 (mastermind like transcriptional coactivator 2)
- AK1 (adenylate kinase 1)
- PDLIM5 (PDZ and LIM domain 5)
- SON (SON DNA and RNA binding protein)
- HIVEP2 (HIVEP zinc finger 2)
- PIP4K2A (phosphatidylinositol-5-phosphate 4-kinase type 2 alpha)
- MYH9 (myosin heavy chain 9)
- TTC3 (tetratricopeptide repeat domain 3)
- PDE4D (phosphodiesterase 4D)
- MMP1 (matrix metallopeptidase 1)
- GOLGA3 (golgin A3)
- AHNAK2 (AHNAK nucleoprotein 2)
- ARPC1A (actin related protein 2/3 complex subunit 1A)
- TPT1 (tumor protein, translationally-controlled 1)
- RNF213 (ring finger protein 213)
- CALU (calumenin)
- PDCD6 (programmed cell death 6)
- FBXO11 (F-box protein 11)
- ARHGEF10 (Rho guanine nucleotide exchange factor 10)
- PLEC (plectin)
- HDAC9 (histone deacetylase 9)
- SAMD4A (sterile alpha motif domain containing 4A)
- NOLC1 (nucleolar and coiled-body phosphoprotein 1)
- ASAP2 (ArfGAP with SH3 domain, ankyrin repeat and PH domain 2)
- AFF4 (ALF transcription elongation factor 4)
- BLZF1 (basic leucine zipper nuclear factor 1)
- ATP2B1 (ATPase plasma membrane Ca2+ transporting 1)
- LARP4B (La ribonucleoprotein 4B)
- CFLAR (CASP8 and FADD like apoptosis regulator)
- HM13 (histocompatibility minor 13)
- RALY (RALY heterogeneous nuclear ribonucleoprotein)
- SVIL (supervillin)
- IMMP2L (inner mitochondrial membrane peptidase subunit 2)
- ZCCHC7 (zinc finger CCHC-type containing 7)
- LPP (LIM domain containing preferred translocation partner in lipoma)
- CD59 (CD59 molecule (CD59 blood group))
- SND1 (staphylococcal nuclease and tudor domain containing 1)
- HNRNPA2B1 (heterogeneous nuclear ribonucleoprotein A2/B1)
- KIRREL1 (kirre like nephrin family adhesion molecule 1)
- ST3GAL1 (ST3 beta-galactoside alpha-2,3-sialyltransferase 1)
- GNB1 (G protein subunit beta 1)
- RAD51B (RAD51 paralog B)
- FLNA (filamin A)
- SP100 (SP100 nuclear body protein)
- EFNB2 (ephrin B2)
- TPM4 (tropomyosin 4)
- DDX60L (DExD/H-box 60 like)
- TGM2 (transglutaminase 2)
- ERGIC1 (endoplasmic reticulum-golgi intermediate compartment 1)
- MCL1 (MCL1 apoptosis regulator, BCL2 family member)

Decreased expression (100):
GAPDH, BAIAP2L1, POTEF, NDRG1, PABPC1, ITGA6, S100A10, ERO1A, TSC22D2, ADAM9, UBA6, PTMA, RIOK3, VIM, HMGA1, TMSB10, MUC17, ERRFI1, EPS8, LMTK2, TAX1BP1, RICTOR, RPS6, VEZT, PSD3,
RTN4, JMJD1C, SLC20A1, UBC, TNFRSF6B, YWHAZ, UACA, RNASE1, GPRC5A, WASF2, SPAG9, RPS2, ZNF292, CCNL1, SPTBN1, KCMF1, RPLP1, GLS2, ANLN, ESYT2, NEK7, PCBP2, EIF1, KTN1, RPS23,
TOP1, RBPJ, RPS8, CDH17, RPS3, RPL12, PTPRR, RPS12, RPL8, FGD4, ARID4B, FNDC3B, DSTN, FOSL1, GOLGA4, ITGA2, ADAM17, KMT2E, ARL6IP1, PKM, NAMPT, SLMAP, PPDPF, NPTN, SPATS2L,
PNISR, B3GNT5, CCDC88A, SBF2, CUL3, ARHGAP26, SERTAD2, PRAG1, PTBP3, RNF145, RAB1A, RPS14, SERPINB1, RPL7, RPL5, SH3BGRL3, B4GALT5, ARRDC3, RPLP2, CD2AP, RPL34, ATP2B4, HMGCS1, ITGB1, UGCG

Gene list: Riluzole hydrochloride_AsPC-1
Riluzole hydrochloride perturbation in AsPC-1 cell line (Tahoe Therapeutics)
